Organism: Homo sapiens
Source: CM4AI KOLF21J CRISPRi Gene Perturbation Atlas, Harmonizome

Up-regulated genes (285):
ZNF703, HSPB7, GNGT2, BCAS2, TMIGD2, CTSS, GPBAR1, WFDC5, CBL, VPREB3, ZCCHC18, NHLRC1, SPACDR, IL31RA, CDH17, ATP2A3, ADH6, CLN5, RPH3AL, CHRD, MUC17, RFNG, GRIN1, SLC5A1, MS4A7,
LXN, PLEK2, ENTPD8, ZNG1E, ALOX15, GRIA2, LRRD1, DNMT3L, EXOSC2, DMRTC1B, RCAN1, APOH, LHX6, GABRA4, CEACAM21, CTAGE9, HGFAC, WEE2, CACNG3, NOS3, PEBP4, OSR1, P2RX1, TAS2R46, ZBTB7C,
LCN1, POLR2G, ZNF556, CNGB1, IER5L, CCDC154, ACTG2, PDC, B4GALT2, NRF1, TEX36, ERICH6, TRIM55, WDR4, PDYN, C4orf17, PSPN, LYPD6, FGF7, TSGA10, GABRR2, NYX, FBXL22, TMEM196, KMO,
PRCD, RS1, TSLIG1, LTF, PRDM16, ENKUR, RCN2, SLC22A6, TRPM1, CD84, EPCIP, MMP12, NR4A3, GPD1, C1orf146, OPRL1, GAL3ST2, KCNV1, SLC22A16, TACR2, ADTRP, MRGPRX3, ARMCX2, TMPRSS13, MANEA,
CD300LF, GGH, TRIM31, KDM4A, MARCKSL1, ROPN1L, C11orf87, PCDH8, PGBDF, GALC, ABCC11, FLYWCH1, RTP1, C20orf96, CCR6, SLA2, VSTM5, OR3A1, ADAM2, UPB1, RPH3A, RGS9BP, IL18R1, NRAP, DAPP1,
EGR2, IGFBP7, AADACL3, KCNQ3, PDE7B, TPSD1, OXER1, HAO2, TSSK4, TRPM5, PLXND1, GRIN3A, NR0B1, NR4A2, NLRP14, C5AR2, RPE65, NAT2, C1orf116, SLC35D3, PYGO1, CFAP97D1, DUXB, TNFSF15, SPDYE6,
ATP6V1H, H3-3B, TRPV1, SLC29A3, HLX, NT5C, CD52, CHRM1, LRRC72, PLXNB1, CLPX, H4C12, FAM209A, COX6B1, LRRC15, MICALL1, MS4A12, MSLN, CLEC4C, PHB1, ABHD1, CACNA2D3, ENO1, LYL1, GLUD2,
CLDN9, C17orf78, IQCJ, PODN, ADGB, PSORS1C1, LCNL1, LPCAT1, AZGP1, OR14A16, WDR47, HTRA4, PCDHGA11, ETV7, PAPOLB, WNT11, ZNF74, PSMD8, LILRB5, CCDC163, TMEM275, HTR6, BGN, C11orf96, FAM90A1,
GRXCR2, VPS37C, CHI3L1, C9orf57, CELF3, ZNF280B, RSAD2, ZNF585B, SDHAF2, CLIP4, COL15A1, WDR5B, APOBEC2, XKR3, CD163, WDR87, BTBD10, DES, GPR22, SMIM43, FAM90A11, UBA7, RIIAD1, SELENOW, DDX24,
PTGIR, GRHPR, PCDHAC2, ACRBP, BPIFB1, CD22, UBE2D4, APOL6, CXCR2, SLC30A4, SELE, CACNA1I, XCR1, NAPSA, FBXW10B, ZNF662, SPX, DRC7, HTR3E, RHOJ, VWA3A, HHEX, ANKS6, SPN, KIF11,
SPRR2A, DAPL1, TTR, ABCA4, LHX2, FAM240C, URAD, PTH2, OAZ3, UBQLNL, WNT9B, MROH2A, NLRC3, PRSS54, ARG1, PRR29, SULT6B1, MS4A4E, GSG1L2, KLHL31, SPATA31G1, MBD4, BTBD6, SEC14L1, HNRNPDL,
TAS2R50, WNT3A, DDOST, DHH, MTIF3, NUP210, CIAO2B, NXPE2, HLA-DMB, CSF3R

Silenced gene: ZNF611
